Alvocidib
Homo sapiens, Enrichr library LINCS L1000 Chem Pert Consensus Sigs

Set type: genes differentially expressed after treatment with a drug or compound
Resource: https://maayanlab.cloud/sigcom-lincs/#/Download

Up-regulated or higher (245):
ABCC1, ACADM, ACAT1, ACOT7, ACP1, ACP6, ADCY7, ADD3, ADIPOR1, AGRN, AHCY, AIDA, AKR7A2, AKR7A3, ALCAM, ALDH18A1, ALDH5A1, ALG8, ANAPC13, AP2B1, AP3S1, APEH, APLP2, ASAH1, ASPN,
ATP6AP1, ATP6V0B, ATRAID, BABAM2, BACE2, BCAP31, BECN1, BSG, CAD, CADM1, CARS2, CCL20, CCN1, CCND1, CD320, CDH6, CDKN2A, CEP83, CERS2, CETN2, CFB, CHPF, CKB, COG5, COL11A1,
COL18A1, COL1A2, COL3A1, COL4A1, COL5A2, COL6A1, COL6A3, CRELD1, CRTAP, CTNNAL1, CTSC, CTSZ, CTTN, CXCL10, CYB5A, CYFIP1, CYP2J2, DALRD3, DCTD, DDOST, DHCR24, DNAAF5, DNAJC10, DNASE1L1, DNPH1,
EGFL6, EGR1, EHMT2, EIF2S3, EIF4G1, EIF4G3, EIF5A, ENOSF1, EPCAM, ERLIN2, ERO1A, EXOSC5, EXT2, FAH, FAM120A, FAM3C, FIBP, FKBP10, FLNA, FOLR1, GAA, GALNT12, GALNT7, GANAB, GGCX,
GNG10, GPC1, GPI, GPX1, GUCY1A1, GUK1, HEXA, HIP1, HLA-DQA1, HPRT1, HSD17B4, IDO1, IFITM1, IFITM2, IFITM3, IFT57, IGFBP2, IL7R, IRAK1, ITGA4, ITGAV, ITGB5, KCNJ15, KDELR1, KRT18,
KRT8, LAMA5, LAMB2, LAMP3, LAPTM4B, LDOC1, LEF1, LGALS3BP, LMAN1, LRPAP1, LRRC15, LRRC17, LTA4H, LTBP3, LYN, MAN2B1, MANBA, MAOA, MCCC2, MDFIC, MECOM, MEIS1, METRN, MMP9, MRPL3,
MSLN, MXRA5, MXRA7, MYCBP, MYOF, NAA10, NDUFA7, NDUFAF3, NGRN, NME1, NPDC1, NRP1, NTS, NUCB1, OGFOD3, OLR1, OXCT1, P4HTM, PAICS, PFKL, PFKM, PHKB, PIGG, PILRB, PLS3,
PLVAP, PLXNA3, PLXNB1, PODXL, POLR2I, POLR2L, PPIC, PPT1, PSMB9, PXMP2, PYCR1, QDPR, REEP5, RGS10, RIDA, RPIA, RSU1, RUVBL1, SCARB1, SCG2, SCG5, SCP2, SDC2, SDF4, SDHAF3,
SEL1L3, SEMA3A, SERPINA1, SERPINA5, SERPINE2, SERPING1, SFRP4, SH3YL1, SLC39A6, SLC39A8, SMYD3, SNX10, SORD, SPARC, SPATS2L, SPCS1, SPG11, SPINT2, SRM, SSR1, SSR3, ST14, STC1, STT3A, SUCLG2,
TAP2, TARBP1, TCTN3, TFPI2, THBS2, THY1, TMEM147, TOMM34, TPD52, TRAP1, TSPAN4, TUSC3, TXNL4A, UQCR11, VWA8, WWC1, XPNPEP1, YME1L1, ZBED2, ZFAND1

Down-regulated or lower (246):
NFIL3, HMGCS1, HPGD, RBM38, TLE1, IER3, CALML3, ZHX2, CD55, GABRP, CDKN2AIP, INSIG1, ABCA8, KDM3A, NKX3-1, TXLNA, PARP2, JUND, KRT5, CEBPB, TRAPPC3, PANK2, TOB1, CREBBP, TAF5,
RAPGEF2, PKP1, SCAND1, RAE1, NXT1, CCNG2, NUP62, EEIG1, ACBD3, DKK1, DAAM1, SIRT1, CDKN1A, BTG1, FASTKD5, ARL4A, KRT23, VEZF1, LMNA, CBR3, SAP30, FZD7, CALML5, JCHAIN, PSMD11,
KLK5, TUBA4A, ADGRG2, NUP50, RNF19B, GNE, NDEL1, SUV39H1, SLN, RPL36AL, CDK7, USP22, HSPA2, PNRC1, PGF, ATMIN, HECA, NFKBIA, POU2AF1, MYBPC1, POLE2, BTBD3, YY1AP1, KRT10, TFAP2C,
TBX3, PPM1A, SLC24A3, COIL, HSD17B2, TUBB4B, MAT2A, PLK2, ZC3H4, FCGBP, EFNA4, GPX2, NGDN, CDC25B, CANT1, PCNA, PDGFA, NRBF2, TIMM9, RGS2, KBTBD2, CHIC2, KRT16, MED17, TMX4,
GLRX, KANSL2, SPRR1B, NET1, SERPINB3, DSG3, IMP3, PROM1, HMOX1, SLC30A1, TFIP11, IDI1, ARL6IP1, PLIN2, ARHGEF3, FA2H, WEE1, TUBB3, TCN1, ID2, KLF10, RNMT, HMGB2, PLAGL2, ZFP36L2,
AHNAK, HSPA8, BLCAP, FOXO1, ADM, S100A7, FABP7, AKR1B10, CCNB2, NRIP1, IRS2, CDKN1B, CKS2, PLPP3, RIN2, SLC6A14, SCGB2A2, SERPINB5, IER5, UBE2C, LTF, APOD, UAP1, FOXO4, DDIT4,
TMPO, ARMCX1, CTCF, S100P, PLK1, KRT15, MAPKAPK2, TUBB2A, LYPD3, ZFP36L1, KRT14, CCNA2, ARID4B, NXF1, ELF5, MKNK2, JMJD6, ATP1B1, S100A9, VPS37B, KHDC4, YTHDF3, SYNM, FAM53C, LRRC1,
TRIM29, SLC25A44, ASPM, SOX4, AVPI1, RNF38, SFN, NDC80, PTX3, BAG3, MARCKS, TIPARP, TBPL1, S100A8, TSPYL5, PHF20, IFRD1, XBP1, LY6D, SERPINB4, CDC20, DLGAP5, DDIT3, WTAP, CRK,
PPM1D, IER2, RAP2B, CEACAM5, SLC38A2, TGIF1, KEAP1, FMO5, IST1, HSPA1A, CEBPA, SNRK, TMEM11, USP1, HERPUD1, MAPK6, ZDHHC7, PLCXD1, PDLIM5, GCH1, TP63, KLF4, RRAGC, RNF139, OSER1,
DUSP5, ZFAND5, RBM15, EIF5, DLK1, DYRK1A, MAFB, SGK1, GSPT2, TSC22D2, RNPS1, PPFIBP2, CDC42EP4, MARCKSL1, DNAJA1, DNAJB1, ATG14, TOB2, CITED2, GTPBP8, SASH1
